Set: CPC004 HCC515 6H-BRD-K36055864 (cycloheximide)-10.0
Species: Homo sapiens
Database: Enrichr library LINCS L1000 Chem Pert
Set type: genes differentially expressed after treatment with a drug or compound
Resource: https://clue.io/

Up-regulated or higher (115):
- AASS (aminoadipate-semialdehyde synthase)
- ABCF2 (ATP binding cassette subfamily F member 2)
- ADAP2 (ArfGAP with dual PH domains 2)
- ADCYAP1 (adenylate cyclase activating polypeptide 1)
- AKIRIN2-AS1
- AKR1A1 (aldo-keto reductase family 1 member A1)
- AKR1B1 (aldo-keto reductase family 1 member B)
- ALDH4A1 (aldehyde dehydrogenase 4 family member A1)
- AMDHD2 (amidohydrolase domain containing 2)
- ANGPTL2 (angiopoietin like 2)
- APOBEC3A (apolipoprotein B mRNA editing enzyme catalytic subunit 3A)
- APOC4 (apolipoprotein C4)
- APOE (apolipoprotein E)
- APOF (apolipoprotein F)
- ARHGAP28 (Rho GTPase activating protein 28)
- ARHGAP33 (Rho GTPase activating protein 33)
- ASAP2 (ArfGAP with SH3 domain, ankyrin repeat and PH domain 2)
- ASGR2 (asialoglycoprotein receptor 2)
- ATPAF2 (ATP synthase mitochondrial F1 complex assembly factor 2)
- ATXN2L (ataxin 2 like)
- AURKA (aurora kinase A)
- BAG4 (BAG cochaperone 4)
- BAHCC1 (BAH domain and coiled-coil containing 1)
- BAP1 (BRCA1 associated deubiquitinase 1)
- BBS4 (Bardet-Biedl syndrome 4)
- BECN1 (beclin 1)
- BIN1 (bridging integrator 1)
- BNIP3 (BCL2 interacting protein 3)
- BRCA2 (BRCA2 DNA repair associated)
- C11orf71 (chromosome 11 open reading frame 71)
- C1QB (complement C1q B chain)
- CA14 (carbonic anhydrase 14)
- CACNG4 (calcium voltage-gated channel auxiliary subunit gamma 4)
- CACNG5 (calcium voltage-gated channel auxiliary subunit gamma 5)
- CAPN10 (calpain 10)
- CCDC59 (coiled-coil domain containing 59)
- CCND2 (cyclin D2)
- CD27 (CD27 molecule)
- CD44 (CD44 molecule (IN blood group))
- CDC14A (cell division cycle 14A)
- CDC14B (cell division cycle 14B)
- CEP104 (centrosomal protein 104)
- CHD8 (chromodomain helicase DNA binding protein 8)
- CLDN7 (claudin 7)
- COLQ (collagen like tail subunit of asymmetric acetylcholinesterase)
- CRHR2 (corticotropin releasing hormone receptor 2)
- CXCR5 (C-X-C motif chemokine receptor 5)
- CYP1A2 (cytochrome P450 family 1 subfamily A member 2)
- CYTH1 (cytohesin 1)
- DYSF (dysferlin)
- ECH1 (enoyl-CoA hydratase 1)
- EI24 (EI24 autophagy associated transmembrane protein)
- EIF5A (eukaryotic translation initiation factor 5A)
- ELF5 (E74 like ETS transcription factor 5)
- ELOC (elongin C)
- ENPP1 (ectonucleotide pyrophosphatase/phosphodiesterase 1)
- EPS8L1 (EPS8 signaling adaptor L1)
- EYA2 (EYA transcriptional coactivator and phosphatase 2)
- EZH2 (enhancer of zeste 2 polycomb repressive complex 2 subunit)
- FAM234B (family with sequence similarity 234 member B)
- FGA (fibrinogen alpha chain)
- FGD1 (FYVE, RhoGEF and PH domain containing 1)
- FGF5 (fibroblast growth factor 5)
- FRY (FRY microtubule binding protein)
- GBE1 (1,4-alpha-glucan branching enzyme 1)
- GINS2 (GINS complex subunit 2)
- GNAT1 (G protein subunit alpha transducin 1)
- GRK6 (G protein-coupled receptor kinase 6)
- GTF2E2 (general transcription factor IIE subunit 2)
- H2BC4 (H2B clustered histone 4)
- HBB (hemoglobin subunit beta)
- HKDC1 (hexokinase domain containing 1)
- HNRNPA3 (heterogeneous nuclear ribonucleoprotein A3)
- HNRNPAB (heterogeneous nuclear ribonucleoprotein A/B)
- HOMER2 (homer scaffold protein 2)
- HTT (huntingtin)
- IL13RA1 (interleukin 13 receptor subunit alpha 1)
- IL16 (interleukin 16)
- IPO4 (importin 4)
- JPT2 (Jupiter microtubule associated homolog 2)
- KDM4A (lysine demethylase 4A)
- KIF5C (kinesin family member 5C)
- KLHDC8A (kelch domain containing 8A)
- LAP3 (leucine aminopeptidase 3)
- LOX (lysyl oxidase)
- MPC2 (mitochondrial pyruvate carrier 2)
- MRPS12 (mitochondrial ribosomal protein S12)
- NABP1 (nucleic acid binding protein 1)
- NR1H2 (nuclear receptor subfamily 1 group H member 2)
- ODAD2 (outer dynein arm docking complex subunit 2)
- PAGR1 (PAXIP1 associated glutamate rich protein 1)
- PAN2 (poly(A) specific ribonuclease subunit PAN2)
- PDE3B (phosphodiesterase 3B)
- PHKB (phosphorylase kinase regulatory subunit beta)
- PKP3 (plakophilin 3)
- PLCB3 (phospholipase C beta 3)
- PNP (purine nucleoside phosphorylase)
- PPP6R1 (protein phosphatase 6 regulatory subunit 1)
- PRCP (prolylcarboxypeptidase)
- RAB3GAP2 (RAB3 GTPase activating non-catalytic protein subunit 2)
- RAD50 (RAD50 double strand break repair protein)
- RAD9A (RAD9 checkpoint clamp component A)
- RAP1GAP (RAP1 GTPase activating protein)
- SH3BP5 (SH3 domain binding protein 5)
- SMYD3 (SET and MYND domain containing 3)
- SYK (spleen associated tyrosine kinase)
- TAF1A (TATA-box binding protein associated factor, RNA polymerase I subunit A)
- THEMIS2 (thymocyte selection associated family member 2)
- TOMM70 (translocase of outer mitochondrial membrane 70)
- TRIM13 (tripartite motif containing 13)
- UBQLN2 (ubiquilin 2)
- UTP14A (UTP14A small subunit processome component)
- VPS35L (VPS35 endosomal protein sorting factor like)
- XPNPEP1 (X-prolyl aminopeptidase 1)
- ZNF821 (zinc finger protein 821)

Down-regulated or lower (142):
- ABCC3 (ATP binding cassette subfamily C member 3)
- ADAMTS2 (ADAM metallopeptidase with thrombospondin type 1 motif 2)
- ADCY2 (adenylate cyclase 2)
- ADD3 (adducin 3)
- ADSS2 (adenylosuccinate synthase 2)
- AK2 (adenylate kinase 2)
- AKR1C1 (aldo-keto reductase family 1 member C1)
- AMACR (alpha-methylacyl-CoA racemase)
- AMZ2 (archaelysin family metallopeptidase 2)
- APRT (adenine phosphoribosyltransferase)
- ARHGAP15 (Rho GTPase activating protein 15)
- ARHGAP25 (Rho GTPase activating protein 25)
- ARHGEF6 (Rac/Cdc42 guanine nucleotide exchange factor 6)
- ARID4B (AT-rich interaction domain 4B)
- ASPN (asporin)
- ASRGL1 (asparaginase and isoaspartyl peptidase 1)
- ATG3 (autophagy related 3)
- AURKA (aurora kinase A)
- B4GALT1 (beta-1,4-galactosyltransferase 1)
- BCAT2 (branched chain amino acid transaminase 2)
- BIRC3 (baculoviral IAP repeat containing 3)
- BLOC1S1 (biogenesis of lysosomal organelles complex 1 subunit 1)
- BMAL1 (basic helix-loop-helix ARNT like 1)
- BNC2 (basonuclin zinc finger protein 2)
- BRD3OS (BRD3 opposite strand)
- BSPRY (B-box and SPRY domain containing)
- BTF3P11 (basic transcription factor 3 pseudogene 11)
- BZW1 (basic leucine zipper and W2 domains 1)
- C11orf58 (chromosome 11 open reading frame 58)
- C3 (complement C3)
- CACNB1 (calcium voltage-gated channel auxiliary subunit beta 1)
- CALU (calumenin)
- CAPN1 (calpain 1)
- CCDC85B (coiled-coil domain containing 85B)
- CCHCR1 (coiled-coil alpha-helical rod protein 1)
- CCL5 (C-C motif chemokine ligand 5)
- CD46 (CD46 molecule)
- CD74 (CD74 molecule)
- CD8A (CD8 subunit alpha)
- CDC45 (cell division cycle 45)
- CDHR1 (cadherin related family member 1)
- CDK1 (cyclin dependent kinase 1)
- CENPC (centromere protein C)
- CFLAR (CASP8 and FADD like apoptosis regulator)
- CFP (complement factor properdin)
- CLIC1 (CLIC family member 1)
- CLINT1 (clathrin interactor 1)
- CLN5 (CLN5 lysosomal BMP synthase)
- CLUL1 (clusterin like 1)
- CNOT8 (CCR4-NOT transcription complex subunit 8)
- COG7 (component of oligomeric golgi complex 7)
- CPA4 (carboxypeptidase A4)
- CREBBP (CREB binding lysine acetyltransferase)
- CRY2 (cryptochrome circadian regulator 2)
- CTRB2 (chymotrypsinogen B2)
- CTSD (cathepsin D)
- CUL9 (cullin 9)
- CXCR1 (C-X-C motif chemokine receptor 1)
- CYP2C9 (cytochrome P450 family 2 subfamily C member 9)
- CYP2R1 (cytochrome P450 family 2 subfamily R member 1)
- CYREN (cell cycle regulator of NHEJ)
- DCAF16 (DDB1 and CUL4 associated factor 16)
- DCPH1 (damage control phosphatase 1)
- DCTN3 (dynactin subunit 3)
- DHRS2 (dehydrogenase/reductase 2)
- DICER1 (dicer 1, ribonuclease III)
- DNAJB12 (DnaJ heat shock protein family (Hsp40) member B12)
- DNAJC4 (DnaJ heat shock protein family (Hsp40) member C4)
- DNPH1 (2'-deoxynucleoside 5'-phosphate N-hydrolase 1)
- DOCK6 (dedicator of cytokinesis 6)
- DSP (desmoplakin)
- DVL1 (dishevelled segment polarity protein 1)
- EHMT1 (euchromatic histone lysine methyltransferase 1)
- EML3 (EMAP like 3)
- ENDOU (endonuclease, poly(U) specific)
- EPOR (erythropoietin receptor)
- ERAL1 (Era like 12S mitochondrial rRNA chaperone 1)
- ERGIC3 (ERGIC and golgi 3)
- ETAA1 (ETAA1 activator of ATR kinase)
- FAM135A (family with sequence similarity 135 member A)
- FEV (FEV transcription factor, ETS family member)
- FOXO4 (forkhead box O4)
- FPR3 (formyl peptide receptor 3)
- FXYD5 (FXYD domain containing ion transport regulator 5)
- GABRR2 (gamma-aminobutyric acid type A receptor subunit rho2)
- GART (phosphoribosylglycinamide formyltransferase, phosphoribosylglycinamide synthetase, phosphoribosylaminoimidazole synthetase)
- GFPT1 (glutamine--fructose-6-phosphate transaminase 1)
- GJB3 (gap junction protein beta 3)
- GNAT1 (G protein subunit alpha transducin 1)
- GNPAT (glyceronephosphate O-acyltransferase)
- GPER1 (G protein-coupled estrogen receptor 1)
- GRID2 (glutamate ionotropic receptor delta type subunit 2)
- GUCY1B2 (guanylate cyclase 1 soluble subunit beta 2 (pseudogene))
- GUK1 (guanylate kinase 1)
- GYG2 (glycogenin 2)
- H2BC8 (H2B clustered histone 8)
- HAND2 (heart and neural crest derivatives expressed 2)
- HESX1 (HESX homeobox 1)
- HFE (homeostatic iron regulator)
- HLA-DPA1 (major histocompatibility complex, class II, DP alpha 1)
- HOXD10 (homeobox D10)
- HSD17B10 (hydroxysteroid 17-beta dehydrogenase 10)
- HSPH1 (heat shock protein family H (Hsp110) member 1)
- HUS1 (HUS1 checkpoint clamp component)
- IGF1R (insulin like growth factor 1 receptor)
- IGHM (immunoglobulin heavy constant mu)
- IL27RA (interleukin 27 receptor subunit alpha)
- ITGA2 (integrin subunit alpha 2)
- ITGB4 (integrin subunit beta 4)
- KAZALD1 (Kazal type serine peptidase inhibitor domain 1)
- KNOP1 (lysine rich nucleolar protein 1)
- KPNA6 (karyopherin subunit alpha 6)
- KXD1 (KxDL motif containing 1)
- LDAH (lipid droplet associated hydrolase)
- LDLRAP1 (low density lipoprotein receptor adaptor protein 1)
- LYRM1 (LYR motif containing 1)
- MELK (maternal embryonic leucine zipper kinase)
- MNAT1 (MNAT1 component of CDK activating kinase)
- NHLRC2 (NHL repeat containing 2)
- NR0B1 (nuclear receptor subfamily 0 group B member 1)
- NR0B2 (nuclear receptor subfamily 0 group B member 2)
- OR10J1 (olfactory receptor family 10 subfamily J member 1)
- PAK6 (p21 (RAC1) activated kinase 6)
- PIGF (phosphatidylinositol glycan anchor biosynthesis class F)
- PLPP1 (phospholipid phosphatase 1)
- PPARG (peroxisome proliferator activated receptor gamma)
- PRB1 (proline rich protein BstNI subfamily 1)
- PYY (peptide YY)
- RFC2 (replication factor C subunit 2)
- RPL18 (ribosomal protein L18)
- SLC19A4P (solute carrier family 19 member 4, pseudogene)
- SPRED2 (sprouty related EVH1 domain containing 2)
- TEFM (transcription elongation factor, mitochondrial)
- TMEM258 (transmembrane protein 258)
- TOX4 (TOX high mobility group box family member 4)
- TSEN2 (tRNA splicing endonuclease subunit 2)
- UBE3C (ubiquitin protein ligase E3C)
- UBR5 (ubiquitin protein ligase E3 component n-recognin 5)
- VCAN (versican)
- WWOX (WW domain containing oxidoreductase)
- ZNF274 (zinc finger protein 274)
- ZNF586 (zinc finger protein 586)
